Organism: Homo sapiens
Source: Harmonizome dataset LINCS L1000 CMAP Signatures of Differentially Expressed Genes for Small Molecules
Set type: small molecule perturbation
Association: gene-small molecule associations by differential expression of gene following small molecule perturbation
Measurement: gene expression by L1000 assay

Increased expression (38):
DEFA5, CPA3, STAR, IGKV4-1, CYTIP, S100P, ANPEP, TARP, TNFSF10, IGLJ3, PDZK1IP1, 1060P11.3, IGL, IGHM, RNASE1, IL17RB, ALDOB, CD74, CLIC5, DLK1, IGLV2-23, XIST, AIM2, ALOX5AP, REG1A,
COL4A5, IL7R, MS4A3, RAC2, FRY, MMP12, MAGEA3, FGL2, FBXO21, TCF7L2, GUSBP11, SPON2, IGLV3-19

Decreased expression (36):
- ACAT2 (acetyl-CoA acetyltransferase 2)
- ACTN1 (actinin alpha 1)
- ASCC3 (activating signal cointegrator 1 complex subunit 3)
- BEX3 (brain expressed X-linked 3)
- BNIP3L (BCL2 interacting protein 3 like)
- CDKN1B (cyclin dependent kinase inhibitor 1B)
- CHST15 (carbohydrate sulfotransferase 15)
- CP (ceruloplasmin)
- DKK1 (dickkopf Wnt signaling pathway inhibitor 1)
- DLD (dihydrolipoamide dehydrogenase)
- DNAJA1 (DnaJ heat shock protein family (Hsp40) member A1)
- EBNA1BP2 (EBNA1 binding protein 2)
- GSTP1 (glutathione S-transferase pi 1)
- HNRNPH1 (heterogeneous nuclear ribonucleoprotein H1)
- HP (haptoglobin)
- IGFBP4 (insulin like growth factor binding protein 4)
- IRS1 (insulin receptor substrate 1)
- KPNB1 (karyopherin subunit beta 1)
- MARCKS (myristoylated alanine rich protein kinase C substrate)
- MET (MET proto-oncogene, receptor tyrosine kinase)
- MTHFD2 (methylenetetrahydrofolate dehydrogenase (NADP+ dependent) 2, methenyltetrahydrofolate cyclohydrolase)
- NME4 (NME/NM23 nucleoside diphosphate kinase 4)
- NPY (neuropeptide Y)
- NUP62 (nucleoporin 62)
- PIK3C2B (phosphatidylinositol-4-phosphate 3-kinase catalytic subunit type 2 beta)
- PTP4A1 (protein tyrosine phosphatase 4A1)
- PTX3 (pentraxin 3)
- RARRES1 (retinoic acid receptor responder 1)
- SMS (spermine synthase)
- SORBS3 (sorbin and SH3 domain containing 3)
- SSB (small RNA binding exonuclease protection factor La)
- TOP2A (DNA topoisomerase II alpha)
- UCHL1 (ubiquitin C-terminal hydrolase L1)
- UGCG (UDP-glucose ceramide glucosyltransferase)
- YKT6 (YKT6 vesicular SNARE protein)
- YME1L1 (YME1 like 1 ATPase)

Gene set: BRD-K73418978_-666_NPC_24.0_h_10.0_um
